# doxorubicin homo sapiens gpl96 gse2715 chdir

Organism: Homo sapiens
Source: Enrichr library Drug Perturbations from GEO 2014
Set type: genes differentially expressed after treatment with a drug or compound
Resource: http://www.ncbi.nlm.nih.gov/geo/

Up-regulated or higher (192):
MCM7, CBX3, GULP1, MCM2, RPL18AP3, CCN2, WDR1, EEF2, PCBP2, MMADHC, MARCKS, VDAC3, MT1F, RHEB, HNRNPK, CDK2, HSPA8, RAD23A, HSP90AB1, TRA2B, CD74, ETF1, HNRNPA0, PTBP1, TIMM13,
HMGN1, PRNP, RPS3A, THBS1, CALD1, DDX47, SMC4, ADGRG1, CAPZA1, BIRC5, MORF4L1, HNRNPU, YWHAZ, BANF1, HNRNPD, TPM1, DHX15, CBFB, ACTR3, TOMM20, PTMAP7, SNCA, HNRNPDL, PTMA, GNG12,
SYPL1, RPS13, RPS6, NPM1, SFPQ, TRIM28, RPSA, PRC1, ATF4, YWHAE, MBNL1, RPL13A, PTTG1IP, ANXA2, PTP4A2, PBK, H4C3, MT1H, DKC1, EIF4A2, PYGB, CCN1, TNC, PPP1CC, ARF1,
FKBP1A, CALU, HNRNPA1, NACA, MFSD12, RASA1, PMP22, SRSF2, PFN1, HNRNPA3, RAN, RPL5, CCNB1, PABPC1, LOC653972, H2AX, RPL13, TPX2, HNRNPR, RPL17, HNRNPA1P10, PTGES3, H1-10, UBE2S, AURKA,
SLC25A3, KDELR3, ANP32B, ARPC2, IRS2, PRDX3, G3BP1, DDX3X, PKM, CCNA2, TPT1, RBMS1, SRSF3, EEF1A1P9, SRSF1, HSP90AA1, SERBP1, STRAP, ACTN1, MRPL3, EEF1A1, TNPO1, EIF4B, EZR, HNRNPC,
RTN4, RANBP9, HMGB2, UBE2N, LPXN, CCND1, ITPR1, ATP2A2, ACTG1, KHDRBS1, KPNB1, RPLP0, PHC2, KIF20A, ENO1, MAPK6, MOK, GNB1, PLK1, RPL39, PRDX6, MORF4L2, ATP6V1B2, CDC20, RPLP2,
RANGAP1, CLIC1, TPM4, SET, CORO1C, RPLP1, PEDS1-UBE2V1, DDAH1, NQO1, KIF5B, LMNA, MAGEC2, SNRPA, SNRPG, BZW1, CCT2, SEPTIN2, PTTG1, MT1HL1, EIF5A, UBE2D3, RCC1, CKS2, SYNCRIP, RPL21P16,
DDX39B, EIF4A1, CALM2, CAV1, ACTB, C1QBP, RPS3, SLC7A5, EEF1G, RPL31, ZNF207, CNBP, XRCC6, CSNK1A1, CAP1, FN1, HNRNPA2B1

Study: GSE2715
